Organism: Homo sapiens
Source: Enrichr library RNAseq Automatic GEO Signatures Human
Set type: genes differentially expressed between conditions of a GEO RNA-seq study

Up-regulated or higher (250):
ABHD4, ABL2, ABLIM3, AC004231.7, ADGRG1, AGO2, AIFM2, AKR1C1, AKR1C2, AMPD3, ANGPTL4, AP5Z1, ARHGAP22, ARHGEF2, ARL4C, ARRDC4, ASB1, ATF3, ATF4, ATP2B1, AUP1, BCAR3, BTG1, CAMK2N1, CCDC86,
CCND1, CD55, CDCP1, CEBPB, CHMP1B, CLCN7, CNIH3, CNNM4, COL13A1, CORO2B, CSGALNACT2, CTSL, CXCL1, CXCL2, CXCL3, CXCL5, CXCL8, CYSTM1, DCBLD2, DDIT3, DDX21, DEDD2, DHRS7, DUSP1, DUSP10,
DUSP5, DUSP6, DYRK3, E2F7, ELK3, ERN1, ESM1, ETS2, ETV5, EXOSC6, FAM167A, FAM180A, FHOD3, FJX1, FKBP4, FMNL2, FOLR3, FOSL1, FTH1, FTL, FZD8, GADD45A, GALNT12, GCLC, GDF15,
GDNF, GEM, GK, GLA, GNG11, GPR68, GSTO1, GTPBP2, GTPBP4, H1-0, H1-10, HAPSTR1, HAS2, HIPK2, HMGA1, HMGA2, HMOX1, HSPA1A, HSPA1B, HSPA8, HSPA9, HSPB8, HSPH1, IER3, IFRD1,
IL1RN, IL33, IL4R, IL6, INHBA, INSIG1, IRF1, IRF2BP2, ITGA2, ITPRIP, JARID2, JUN, KCNG1, KCNJ15, KCNK1, KDSR, KLF10, KLF6, KLHL21, KRT33B, LHFPL2, LIF, LPXN, MAFF, MAFG,
MAP1LC3B, MEDAG, MGLL, MKNK2, MME, MMP1, MMP14, MRNIP, MSC, MT-ND1, MT-ND2, MT1E, MT1X, MT2A, MTND2P28, MTSS1, MYC, MYO10, NAMPT, NAV3, NDRG1, NFKB2, NIBAN1, NOP16, NOP2,
NOP56, NPAS2, NPC1, NQO1, NR1D1, NR4A1, NRP1, ODC1, OSGIN1, PALM2AKAP2, PARP12, PHC2, PHLDA1, PID1, PITPNC1, PLAUR, PLIN2, PNP, POR, PPIF, PPP1R15A, PTGS2, PTP4A1, RAB27B, RAI14,
RALA, RASSF8, RCAN1, RELB, RFX8, RGS3, RIPK2, RMND5A, RND3, RNF149, RP11-443P15.2, RPP25, RPSAP52, RRS1, RSAD2, RSL1D1, RSPO3, SACK1G, SAT1, SEPHS2, SERPINB2, SESN2, SH2D5, SH3PXD2B, SLC20A1,
SLC30A1, SLC3A2, SLC43A3, SLC6A6, SLC7A11, SLC7A5, SMIM3, SMOX, SNX9, SOD2, SPHK1, SPIRE1, SPRY2, SPRY4, SPSB1, SQSTM1, SRXN1, STC1, STEAP1, STK24, STX1A, STX3, SYT7, TBX3, TDP2,
TFPI2, TGIF1, THBD, TIPARP, TMEM158, TMEM200A, TNFAIP6, TNFRSF12A, TNFRSF1B, TRIB1, TRIB3, TRIM25, TSC22D1, TXNIP, TXNRD1, TYMP, UBASH3B, UBC, UPP1, USP36, VEGFA, VPS37B, ZFP36L1, ZNF697, ZPR1

Down-regulated or lower (250):
CDKN2C FSTL1 PRELP VSIR OLFML1 CCN3 LIMS2 VIT KCNJ8 OLFML3 SHROOM3 THY1 FZD4 RBMS3 TPX2 MOXD1 CEP55 SMAD6 SLC1A7 ADD3 CIT KAZALD1 ALPK2 LMNB1 OSR2
ELN SEMA5A RECK TMEM47 COL8A1 COL12A1 C1orf198 SYNPO2 ITGA4 MN1 SNED1 ADAMTS15 POSTN PRPS1 MFAP5 CKAP2 CDK1 ACVR2A DCN UACA PDE5A NYNRIN TNFRSF11B PBK CALD1
PDIA4 KIFC1 NCSTN RPN2 SDC1 MAGED1 ZNF395 COL1A1 PTGIS SH2D4A HSP90B1 SHCBP1 HMMR PRC1 FBN1 CALR KIF23 FAM20A MATN2 CENPE GALNT10 SACK1D SLIT3 SEMA3C EMILIN1
TK1 FBLN5 RDH10 CXCL12 NFYB GYS1 FBN2 CCNA2 CCN2 PDIA6 CCNB1 CEMIP KIF11 KIF20A PCYOX1 DPYSL3 LMO7 ARL6IP1 COL5A2 PKDCC SELENBP1 P4HA1 GALNT5 DHRS3 IGFBP5
IDH2 CRABP2 SERPINB6 MXRA5 EPHA4 TYMS VGLL3 LOXL4 PDK1 TPM1 CDCA3 TUBA1A CNN2 MYLK ACTA2 TUBB3 LBH PCDH18 MASP1 GLIPR1 NEXN VCAN ISLR PRSS23 KDELR3
TSHZ1 ACAN CAVIN2 NREP HEG1 CLIP3 KIF20B PRUNE2 IRAG1 NCAPD2 CTHRC1 DAPK1 PI16 CCDC80 CPA4 CENPF COL1A2 LAYN PRSS12 CD248 ALDH7A1 COL3A1 MAB21L1 NUSAP1 STMN1
LMOD1 ACTB PDGFRB CRIM1 BIRC5 CDCA8 CDC42EP3 ADAMTSL1 DLGAP5 CAV1 IQGAP3 VCL DKK1 NXN MGARP KPNA2 CTSC INTS3 SGCD PALLD RHOJ ADAM19 BUB1B ITGBL1 ADAM10
ANKRD13A CHN1 THBS1 LIMCH1 WNT2 TMPO ANLN EFEMP1 SEMA3B GLT8D2 ANKRD33B SERPINH1 ACTG1 SCARA3 SPEG SULF2 WEE1 PPFIA4 MEGF6 ADAMTSL4 ADAMTS2 NDC80 CLIC3 HAPLN3 FZD7
MARCKS GBP1 SVEP1 IGFBP3 HJURP DHFR LUM RRM2 POGLUT3 SPARC ADAM33 TES MRGPRF EBF1 LOXL1 SULF1 ASPM TTK LIPA SCUBE3 DHCR24 BUB1 TINAGL1 APPL2 TNXB
CNN1 TNS3 SAMD11 FHL1 WSB1 NCAPG EPB41L2 FAXDC2 COLEC12 MYH10 TMEM119 ABCA8 TAGLN GRAMD2B RSRP1 F3 SORT1 AMOTL2 TOP2A GCNT1 MKI67 COL5A1 TUBA1B CDH6 ALDH1A1

Set: Anti-Fibrosis Dihydroartemisinin Fibroblast People GSE162550 1
Study: GSE162550
